THAP2
Homo sapiens, CM4AI KOLF21J CRISPRi Gene Perturbation Atlas, Harmonizome

Up-regulated genes (240):
STRN, AOC1, CMTM3, LILRB3, C20orf204, GRXCR1, GPRC6A, CALY, ALX1, GPR4, LGALS4, RNF167, CD79B, AZU1, KLHL31, SERPINA10, RCSD1, CNTN2, PCDHGA4, CPO, DGCR6, TMEM213, CCDC38, PHC1, RGPD3,
MIX23, KRTAP13-4, APP, HPX, TRPV2, CRYBB2, POU4F2, NCF2, LURAP1L, CD52, PTGS1, C6orf163, FOXP3, RAD51AP2, GTF2IRD2B, CAPN3, DEFB109B, CHRNB2, SEPHS2, PPP1R18, SRSF4, CHI3L1, COL11A2, GRIN1, OR2A1,
ANGPTL5, NSMCE3, CLCA2, INAFM1, POF1B, ADAM29, NEU4, GOLGA6C, PNMA1, GNGT2, CLCNKB, EPCIP, RNFT1, TUBA8, UAP1L1, PATL2, FAM167A, GEMIN5, BIRC3, RHCG, DQX1, TMPRSS13, IL12A, TFB2M, TEX101,
ACD, ZC3H12A, LCN2, TMEM116, SLC22A1, NSG2, PSMB4, MYOM3, TMEM44, F5, PRDM13, SLC25A41, CLEC4A, TRPC5OS, ETV6, TGFBR3, SYT15, TG, TGM7, DIO1, CCDC87, ZAN, MYF6, ZC2HC1A, P2RX1,
ALOX15B, TMCO2, CIITA, CD8A, WDR93, SOX18, AGBL1, ANKFN1, HLA-A, FFAR4, MRLN, ST6GALNAC1, PGLYRP2, ITM2C, COX4I2, SLC25A20, MRFAP1L2, EMILIN1, CD1D, A1CF, DLL4, POMC, OR2A42, NUTM2B, MOGAT3,
OR5B2, GPR150, BMX, OR5P2, LVRN, TCN1, ADGRG1, MYL10, KCNJ9, NPFF, TAOK2, ABCG5, URB1, SMYD1, FYB1, METTL21A, TNFRSF9, OR2A25, TEX13D, PSD2, GALNT9, TSPAN8, HNF4A, PFKFB1, TLR2,
ZNF804B, AMDHD1, PCDHB7, HLA-DMB, GNG5B, HRH4, ZNF436, SLC2A4RG, MFSD2A, CYLC1, EXOC3L1, GIPR, HES3, CSPG4, GATA3, ABCC11, C1orf53, FAM240C, ZNF705D, ANLN, LTA, PABPC4, HSF4, CYP2E1, EPPIN,
ERVV-2, FGF21, CCDC195, CLN3, COX8C, ARMCX5-GPRASP2, TIPE2, PRR20G, INSL3, TTC29, GOLGA6A, C5orf47, HBA1, HBG2, VWA3A, ASIC3, CD27, NHLRC4, SERHL2, LZTS2, ZNF584, ZNF385A, OR4D1, OPRM1, SMDT1,
PCDHB12, SNORC, LDHC, ANKRD27, LRRC31, PAGE2B, OPRL1, RTP1, FAM229B, GATA2, TPBGL, NRSN2, TRIM17, CNGB3, INSYN2B, GBP4, LGALS12, XPO6, RLN1, TAF7L, SERPINE1, TANC2, EBF2, TP53, ACAN,
ZNF705B, LY6H, PAQR6, GPRASP3, PRSS41, TRPC7, R3HDML, TGFB3, PSG8, NLRC5, LKAAEAR1, EXOSC3, SPMIP11, CA7, PLCD4
